Organism: Homo sapiens
Source: Enrichr library LINCS L1000 Chem Pert
Set type: genes differentially expressed after treatment with a drug or compound
Resource: https://clue.io/

Up-regulated or higher (55):
PLA1A, BEX4, CES2, PTPRN2, HLA-DPB1, METRN, SLPI, ADIRF, CFD, VAT1, SLC25A6, SCGB2A1, NELL2, EDNRB, PECAM1, TM4SF1, NR4A3, IGHM, ID1, ASS1, RAB32, TFAP2A, CHGB, TFPI2, MAGEA3,
ACKR1, CD8A, TUSC3, NR4A2, ANGPT1, MEST, AQP1, PERP, HLA-DQB1, CAMK2N1, CTNND1, NPTX2, CD55, HLA-DRA, GATA2, F2RL1, GPNMB, CXADR, SLC6A15, TGFBI, HLA-DPA1, MX1, CASP1, CD52, BTG3,
BEX1, QPCT, LXN, PLA2G2A, COL6A2

Down-regulated or lower (28):
ANP32E, APOBEC3B, ATAD2, CDC25A, CDC6, CSRP2, DICER1, ECT2, EGFR, EREG, F3, GRAMD2B, KDM4B, KIF20A, LRIG1, LTF, LYPLA1, MCM10, PFKFB3, PLOD2, PTN, RAI14, RFC2, SESN1, SHCBP1,
SLC39A14, TNS3, USP6NL

Gene set: LJP006 A375 24H-JW-7-24-1-0.37
